Gene set: Tofacitinib_NCI-H1573
Species: Homo sapiens
Database: Harmonizome dataset Tahoe Therapeutics Tahoe 100M Perturbation Atlas
Description: Tofacitinib perturbation in NCI-H1573 cell line (Tahoe Therapeutics)
Set type: drug perturbation
Association: gene-drug perturbation associations by differential expression of gene following drug perturbation
Measurement: gene expression by RNA-seq

Increased expression (100):
- PDE4D (phosphodiesterase 4D)
- PHLDA1 (pleckstrin homology like domain family A member 1)
- SEMA3C (semaphorin 3C)
- TOP1 (DNA topoisomerase I)
- PM20D1 (peptidase M20 domain containing 1)
- TXNRD1 (thioredoxin reductase 1)
- ITGB1 (integrin subunit beta 1)
- MYOF (myoferlin)
- CYP24A1 (cytochrome P450 family 24 subfamily A member 1)
- GRAMD1B (GRAM domain containing 1B)
- PCBP2 (poly(rC) binding protein 2)
- HSP90AA1 (heat shock protein 90 alpha family class A member 1)
- GSK3B (glycogen synthase kinase 3 beta)
- MKI67 (marker of proliferation Ki-67)
- RICTOR (RPTOR independent companion of MTOR complex 2)
- TES (testin LIM domain protein)
- LDHA (lactate dehydrogenase A)
- LAMA4 (laminin subunit alpha 4)
- CPE (carboxypeptidase E)
- NR3C1 (nuclear receptor subfamily 3 group C member 1)
- UBA6 (ubiquitin like modifier activating enzyme 6)
- LANCL2 (LanC like glutathione S-transferase 2)
- VCL (vinculin)
- LMO7 (LIM domain 7)
- HELZ (helicase with zinc finger)
- TSC22D2 (TSC22 domain family member 2)
- RUNX1 (RUNX family transcription factor 1)
- RPLP0 (ribosomal protein lateral stalk subunit P0)
- RPS12 (ribosomal protein S12)
- DNAJC3 (DnaJ heat shock protein family (Hsp40) member C3)
- TPI1 (triosephosphate isomerase 1)
- HSP90B1 (heat shock protein 90 beta family member 1)
- RTN4 (reticulon 4)
- FAT1 (FAT atypical cadherin 1)
- ATP2B1 (ATPase plasma membrane Ca2+ transporting 1)
- VMP1 (vacuole membrane protein 1)
- HNRNPA1 (heterogeneous nuclear ribonucleoprotein A1)
- RPS3 (ribosomal protein S3)
- TBC1D22A (TBC1 domain family member 22A)
- NUCKS1 (nuclear casein kinase and cyclin dependent kinase substrate 1)
- PTEN (phosphatase and tensin homolog)
- SMC4 (structural maintenance of chromosomes 4)
- ADAM9 (ADAM metallopeptidase domain 9)
- RIMS2 (regulating synaptic membrane exocytosis 2)
- SPAG9 (sperm associated antigen 9)
- RNF145 (ring finger protein 145)
- RBPJ (recombination signal binding protein for immunoglobulin kappa J region)
- RPS4X (ribosomal protein S4 X-linked)
- PABPC1 (poly(A) binding protein cytoplasmic 1)
- CCNL1 (cyclin L1)
- ECT2 (epithelial cell transforming 2)
- NPTN (neuroplastin)
- PSME4 (proteasome activator subunit 4)
- CENPF (centromere protein F)
- NBEAL1 (neurobeachin like 1)
- PDLIM5 (PDZ and LIM domain 5)
- ABL2 (ABL proto-oncogene 2, non-receptor tyrosine kinase)
- NAALADL2 (N-acetylated alpha-linked acidic dipeptidase like 2)
- ITCH (itchy E3 ubiquitin protein ligase)
- DYNC1H1 (dynein cytoplasmic 1 heavy chain 1)
- SRSF5 (serine and arginine rich splicing factor 5)
- PGK1 (phosphoglycerate kinase 1)
- PRELID2 (PRELI domain containing 2)
- RAPGEF2 (Rap guanine nucleotide exchange factor 2)
- ATAD2B (ATPase family AAA domain containing 2B)
- SON (SON DNA and RNA binding protein)
- ZFC3H1 (zinc finger C3H1-type containing)
- KIAA1328 (KIAA1328)
- GCLC (glutamate-cysteine ligase catalytic subunit)
- YBX1 (Y-box binding protein 1)
- CSNK1A1 (casein kinase 1 alpha 1)
- RALGPS2 (Ral GEF with PH domain and SH3 binding motif 2)
- CPEB2 (cytoplasmic polyadenylation element binding protein 2)
- YTHDC1 (YTH N6-methyladenosine RNA binding protein C1)
- SCEL (sciellin)
- GSTP1 (glutathione S-transferase pi 1)
- PUM2 (pumilio RNA binding family member 2)
- EEF2 (eukaryotic translation elongation factor 2)
- KMT2E (lysine methyltransferase 2E (inactive))
- NPAS2 (neuronal PAS domain protein 2)
- PLS3 (plastin 3)
- ELL2 (elongation factor for RNA polymerase II 2)
- SRGAP1 (SLIT-ROBO Rho GTPase activating protein 1)
- AP1S3 (adaptor related protein complex 1 subunit sigma 3)
- KPNA4 (karyopherin subunit alpha 4)
- IRS2 (insulin receptor substrate 2)
- KDM6A (lysine demethylase 6A)
- TFG (trafficking from ER to golgi regulator)
- HNRNPA2B1 (heterogeneous nuclear ribonucleoprotein A2/B1)
- SFPQ (splicing factor proline and glutamine rich)
- USP9X (ubiquitin specific peptidase 9 X-linked)
- TMEM165 (transmembrane protein 165)
- VEGFC (vascular endothelial growth factor C)
- LDHB (lactate dehydrogenase B)
- AHR (aryl hydrocarbon receptor)
- GLS2 (glutaminase 2)
- RBM39 (RNA binding motif protein 39)
- GPAT3 (glycerol-3-phosphate acyltransferase 3)
- BMP6 (bone morphogenetic protein 6)
- EIF4G2 (eukaryotic translation initiation factor 4 gamma 2)

Decreased expression (100):
- EGFR (epidermal growth factor receptor)
- ERO1A (endoplasmic reticulum oxidoreductase 1 alpha)
- CEACAM6 (CEA cell adhesion molecule 6)
- GAPDH (glyceraldehyde-3-phosphate dehydrogenase)
- GPRC5A (G protein-coupled receptor class C group 5 member A)
- EFNA5 (ephrin A5)
- ZMYND8 (zinc finger MYND-type containing 8)
- CEACAM5 (CEA cell adhesion molecule 5)
- ACTG1 (actin gamma 1)
- IFI6 (interferon alpha inducible protein 6)
- AHNAK (AHNAK nucleoprotein)
- STAT1 (signal transducer and activator of transcription 1)
- RNF213 (ring finger protein 213)
- LAMC2 (laminin subunit gamma 2)
- PARP14 (poly(ADP-ribose) polymerase family member 14)
- SP100 (SP100 nuclear body protein)
- TMSB10 (thymosin beta 10)
- EIF2AK2 (eukaryotic translation initiation factor 2 alpha kinase 2)
- B2M (beta-2-microglobulin)
- TRIM56 (tripartite motif containing 56)
- TPT1 (tumor protein, translationally-controlled 1)
- CD55 (CD55 molecule (Cromer blood group))
- PATJ (PATJ crumbs cell polarity complex component)
- SEMA4B (semaphorin 4B)
- SOD2 (superoxide dismutase 2)
- S100A10 (S100 calcium binding protein A10)
- PITPNC1 (phosphatidylinositol transfer protein cytoplasmic 1)
- HLA-B (major histocompatibility complex, class I, B)
- ATP1B1 (ATPase Na+/K+ transporting subunit beta 1)
- PTMA (prothymosin alpha)
- AKR1C1 (aldo-keto reductase family 1 member C1)
- STC1 (stanniocalcin 1)
- P4HA1 (prolyl 4-hydroxylase subunit alpha 1)
- CST3 (cystatin C)
- PTPRM (protein tyrosine phosphatase receptor type M)
- OSMR (oncostatin M receptor)
- LPP (LIM domain containing preferred translocation partner in lipoma)
- KRT18 (keratin 18)
- SLC38A1 (solute carrier family 38 member 1)
- ANXA2 (annexin A2)
- BIRC3 (baculoviral IAP repeat containing 3)
- PTGS2 (prostaglandin-endoperoxide synthase 2)
- H1-0 (H1.0 linker histone)
- RPL34 (ribosomal protein L34)
- CAPZA2 (capping actin protein of muscle Z-line subunit alpha 2)
- MX1 (MX dynamin like GTPase 1)
- AGAP1 (ArfGAP with GTPase domain, ankyrin repeat and PH domain 1)
- SHANK2 (SH3 and multiple ankyrin repeat domains 2)
- TMTC2 (transmembrane O-mannosyltransferase targeting cadherins 2)
- CUX1 (cut like homeobox 1)
- LRP1B (LDL receptor related protein 1B)
- ELF2 (E74 like ETS transcription factor 2)
- KRT7 (keratin 7)
- TPM4 (tropomyosin 4)
- SDC4 (syndecan 4)
- ASPH (aspartate beta-hydroxylase)
- IGFBP3 (insulin like growth factor binding protein 3)
- CCND1 (cyclin D1)
- MYL12A (myosin light chain 12A)
- HDLBP (high density lipoprotein binding protein)
- SCD (stearoyl-CoA desaturase)
- HSPA5 (heat shock protein family A (Hsp70) member 5)
- SLC25A37 (solute carrier family 25 member 37)
- BACE2 (beta-secretase 2)
- PKM (pyruvate kinase M1/2)
- OAS3 (2'-5'-oligoadenylate synthetase 3)
- GNPDA1 (glucosamine-6-phosphate deaminase 1)
- NCOA7 (nuclear receptor coactivator 7)
- ANKRD12 (ankyrin repeat domain 12)
- MYO1D (myosin ID)
- RIGI (RNA sensor RIG-I)
- DDX60 (DExD/H-box helicase 60)
- PMP22 (peripheral myelin protein 22)
- RAB1A (RAB1A, member RAS oncogene family)
- APP (amyloid beta precursor protein)
- IFI44L (interferon induced protein 44 like)
- ABCC3 (ATP binding cassette subfamily C member 3)
- ADAR (adenosine deaminase RNA specific)
- PLSCR1 (phospholipid scramblase 1)
- DSG2 (desmoglein 2)
- GNB1 (G protein subunit beta 1)
- INTS6 (integrator complex subunit 6)
- NCOA3 (nuclear receptor coactivator 3)
- EHBP1 (EH domain binding protein 1)
- RPL35A (ribosomal protein L35a)
- EGR1 (early growth response 1)
- AHNAK2 (AHNAK nucleoprotein 2)
- CTSL (cathepsin L)
- CATSPERB (catsper channel auxiliary subunit beta)
- NDRG1 (N-myc downstream regulated 1)
- EIF4G3 (eukaryotic translation initiation factor 4 gamma 3)
- CP (ceruloplasmin)
- SERPINB1 (serpin family B member 1)
- RPL31 (ribosomal protein L31)
- CDR2 (cerebellar degeneration related protein 2)
- IER3 (immediate early response 3)
- MTHFD1L (methylenetetrahydrofolate dehydrogenase (NADP+ dependent) 1 like)
- FRY (FRY microtubule binding protein)
- IGF1R (insulin like growth factor 1 receptor)
- FBXO11 (F-box protein 11)
